Organism: Homo sapiens
Source: Enrichr library RNAseq Automatic GEO Signatures Human
Set type: genes differentially expressed between conditions of a GEO RNA-seq study

Up-regulated or higher (250):
ABCA3, ABCA7, AC093162.5, ADAMTS1, ADM, ADRB2, AFF1, AJUBA, AMIGO2, AMOTL2, ANKEF1, ANKRD1, ANKRD2, ARHGAP23, ARHGAP29, ARHGEF17, ATF3, ATP6V0A1, ATP6V0A4, ATP6V0E2, ATP8A2, ATP8B1, B4GALT4, BCAM, BDNF,
BICDL2, C10orf67, C1orf226, CAPN8, CCBE1, CCDC107, CCDC80, CCDC9B, CCN1, CCN2, CCND2, CD24, CD274, CDH1, CELSR3, CENATAC, CGN, CHPF, CHRNB1, CITED2, CLDN1, CLDN7, CLIC5, CLU, CMKLR2,
CNTNAP1, COL12A1, COL4A2, CORO6, CPA4, CRACDL, CREG2, CRIM1, CTXN1, CXCL16, CYFIP2, CYP24A1, DCP1B, DDAH1, DKK1, DLG1, DNAJB4, DRAM1, EDN1, EME2, ENC1, EPCAM, EPPK1, ERBB3, EXT1,
F3, FADS3, FAT1, FBN1, FGF11, FGF5, FJX1, FOLR1, FOLR3, FRMD5, FST, FSTL1, FUCA1, FUT3, GABARAPL1, GADD45A, GADD45B, GJA5, GLRB, GNRHR2P1, GOLT1A, GPRC5A, GRAMD2B, GSDMA, GSE1,
H2BC18, HOOK2, HPS5, HS3ST1, IFI30, IFITM2, IL18, INPPL1, ITGB2, KCNK6, KRT18, KRT34, KRT8, KRT80, KRTAP2-3, L1CAM, LIMA1, LIMCH1, LIMK2, LIPA, LLGL2, LRATD2, LRRC8B, MAN2A2, MAN2B2,
MAP3K14, MAPK4, MARCHF4, MFAP5, MGAM, MIEF2, MISP, MITF, MROH6, MSRB3, MTCL1, MYD88, MYL9, NALCN, NCEH1, NEDD4L, NEU1, NEXN, NFE2L3, NHS, NKX1-2, OLR1, OXSR1, P4HTM, PARD6A,
PCDHA12, PDGFB, PDGFRL, PDLIM2, PHLDB2, PICK1, PIK3C2B, PLAT, PLCXD2, PLEKHG4, PLEKHH1, PLK2, PODXL, PRR16, PRR5L, PRSS23, PRSS8, PSG3, PSG4, PSG5, PSG6, PTGS2, PTPRK, PTX3, RAET1L,
RBMS2, REEP1, RGS2, RHOBTB2, RHOF, RIMS2, RNASE7, RND3, RNF43, RP11-1275J23.3, RP11-33O4.2, RP11-807H22.6, RPS6KL1, RYR2, S1PR1, SAMD12, SARM1, SCAMP2, SCD5, SCEL, SCHIP1, SEMA7A, SERPINB13, SERPINB2, SERPINB7,
SERPINF1, SGK1, SGPL1, SH3TC2, SHOC1, SIRPB2, SLC16A13, SLC16A2, SLC35D2, SLC35F6, SLC44A2, SLC45A4, SLC46A1, SLC48A1, SORL1, SPINT2, ST14, STARD13, SYNGR2, SYNPO, SYT16, TACSTD2, TAGLN, TGFB2, TGFBR3,
THBS1, TM7SF2, TMC4, TMEM139, TMEM184A, TMEM40, TNC, TNFRSF10C, TNFSF15, TNFSF18, TOB1, TPM1, TRIML2, TSPAN1, TSPAN14, TUFT1, ULBP2, VGLL3, VSIR, VSTM1, WWC1, ZDHHC8BP, ZHX2, ZMIZ2, ZNF431

Down-regulated or lower (250):
ABCB10, AC013461.1, ACOX2, ADAM19, ADCY7, AFAP1L1, AFF4, AK3, ALOX15B, AMMECR1, ANGPTL4, ANPEP, ARHGAP19, ARHGEF4, ARHGEF40, ARL2BP, ARL4A, ATP2B1, ATP2B4, ATP8B3, ATPSCKMT, B3GALNT2, BAG5, BICDL1, BIRC3,
BLOC1S5-TXNDC5, BRCA2, BTBD1, CA12, CALM1, CAVIN3, CBFB, CCDC34, CCNA1, CCSER2, CD1D, CDC25B, CDK14, CDS1, CEBPB, CENPA, CENPH, CERS6, CHRNA9, CLMB, CLMP, CMTM6, CNTNAP3, COL6A3, COL7A1,
COPS8, CUL2, DBF4, DDIAS, DLGAP5, DNAJB5, DNER, DSC3, DUSP6, EGR1, EIF4EBP2, EIF5A2, EMB, ENOX2, ERLIN2, EXOC5, FAM20C, FAM47E-STBD1, FGFR3, FHOD3, FKBP5, FLRT3, FOS, FOXC2, FOXL1,
FZD1, G3BP1, GAREM1, GAS2L2, GFPT2, GGCT, GINS2, GLUD1, GNB4, GNPAT, GNPDA1, GOLIM4, GPAM, GPX3, GRB2, GXYLT1, H2AZ1, H6PD, HMGA2, HS3ST3A1, HSD17B11, HTR7, HTRA1, IARS2, ID1,
IL6R, IMPA2, INSC, IRAK2, IRF2BPL, ITGA2, KAT14, KCNJ15, KIF21B, KLF11, KLF13, KLF7, KRCC1, KREMEN1, KRT16P3, LATS1, LATS2, LHFPL2, LHFPL6, LIMS1, LONRF1, LRP1, LRRC58, LRRC8C, LTBP1,
LZIC, MAOA, MAPK6, MCF2L2, MCU, MEF2A, METTL9, MIB1, MIGA1, MLPH, MMP28, MMP9, MOCS2, MRC2, MRFAP1, MSH2, MT1E, MT1L, MT1X, MT2A, MTSS1, MZT1, N4BP2, NADK2, NCAPG,
NCOA3, NET1, NFKBIA, NGEF, NIPAL2, NR3C1, NRP2, NTSR1, OPN3, OSBPL5, OSBPL6, OSTM1, PAQR5, PDCD4, PDE3B, PDE4DIP, PELI1, PHC2, PHF3, PID1, PLEK2, PLEKHB2, PRKAR1A, PRR11, PTBP3,
PTGR3, PTGS1, PTPRE, QRFPR, RAB27B, RAB31, RAB7B, RAD18, RAP2A, RAP2C, RAPGEFL1, RAPH1, RASSF8, RNF152, ROBO1, RPSAP52, S100A3, SEC14L2, SEMA4B, SERPINB5, SGPP2, SH2D2A, SHISAL1, SHLD2, SHOC2,
SLAIN2, SLC16A7, SLC25A13, SLC25A15, SLC35A1, SLC37A2, SLC44A1, SLC7A2, SLITRK6, SLK, SNAI2, SOD2, STAMBP, STK39, STN1, STRADB, SUSD6, SYN3, TBC1D5, TBCE, TCAF1, TFCP2L1, TGDS, THBD, THRA,
TIMELESS, TIMM17A, TIMP1, TMBIM6, TMEM135, TMEM164, TMEM184C, TNFAIP8, TNFRSF21, TNFRSF6B, TRIB3, TSN, TTC33, TWIST1, VBP1, VCAN, VIM, VSNL1, WDHD1, XK, ZBTB16, ZC3H12C, ZHX1, ZMIZ1, ZNF395

Gene list: Downregulation Lats Kinases Alters GSE74493 2
Study: GSE74493
